Gene set: LJP005 HS578T 24H-CP466722-10
Species: Homo sapiens
Database: Enrichr library LINCS L1000 Chem Pert
Set type: genes differentially expressed after treatment with a drug or compound
Resource: https://clue.io/

Up-regulated or higher (82):
GABRP, TNFRSF17, STX1A, TFF3, ARG1, MBP, HOPX, PLIN2, LY96, DKK1, PLAAT4, SLC7A11, ANK3, PSMB8, SERPINI1, IGKV1-5, P4HTM, IGFBP1, CLEC3B, IFRD1, HLA-C, PLPP3, MAP1LC3B, HLA-E, DDIT3,
PCK2, CFD, IGL, XIST, HAL, PTX3, CYBRD1, TXNL4B, SST, HMGCL, RNASE1, HSD17B2, SULT1A2, IGLV3-19, OBSL1, SNHG32, IGKV4-1, CCNL2, SULT1A1, RSRP1, PDCD4, ARHGEF2, STC2, CYBA, DUSP22,
MFAP5, NBPF10, TFPI, EIF5, SLC1A5, IGKV3-20, PLK1, SELENOP, MT1F, IFI6, CLEC2B, LEPR, TMPRSS3, AK5, GFUS, SLAMF7, EREG, IKBKB, NNMT, IGLV2-23, GUSBP11, NT5E, CHI3L1, COL3A1, JCHAIN,
ABCA8, ESR1, IGLJ3, RIOK3, HLA-F, LPAR1, EVI2A

Down-regulated or lower (62):
- ALDH1A2 (aldehyde dehydrogenase 1 family member A2)
- ALDH3A1 (aldehyde dehydrogenase 3 family member A1)
- ATP1B1 (ATPase Na+/K+ transporting subunit beta 1)
- BASP1 (brain abundant membrane attached signal protein 1)
- CAV2 (caveolin 2)
- CCL2 (C-C motif chemokine ligand 2)
- CD24 (CD24 molecule)
- CDC45 (cell division cycle 45)
- CDK2 (cyclin dependent kinase 2)
- CEACAM5 (CEA cell adhesion molecule 5)
- CEACAM6 (CEA cell adhesion molecule 6)
- CENPU (centromere protein U)
- CPE (carboxypeptidase E)
- DDX3Y (DEAD-box helicase 3 Y-linked)
- ECM1 (extracellular matrix protein 1)
- EIF1AY (eukaryotic translation initiation factor 1A Y-linked)
- EPHB2 (EPH receptor B2)
- FAM162A (family with sequence similarity 162 member A)
- FEN1 (flap structure-specific endonuclease 1)
- H2AZ2 (H2A.Z variant histone 2)
- HLA-DQA1 (major histocompatibility complex, class II, DQ alpha 1)
- HMGCS1 (3-hydroxy-3-methylglutaryl-CoA synthase 1)
- HSPB8 (heat shock protein family B (small) member 8)
- ID3 (inhibitor of DNA binding 3)
- IL1R2 (interleukin 1 receptor type 2)
- IL1RN (interleukin 1 receptor antagonist)
- KDM5D (lysine demethylase 5D)
- LYN (LYN proto-oncogene, Src family tyrosine kinase)
- MAGEA3 (MAGE family member A3)
- MAGEA6 (MAGE family member A6)
- MCAM (melanoma cell adhesion molecule)
- MLLT11 (MLLT11 transcription factor 7 cofactor)
- MSMO1 (methylsterol monooxygenase 1)
- MTSS1 (MTSS I-BAR domain containing 1)
- NKX3-1 (NK3 homeobox 1)
- NME4 (NME/NM23 nucleoside diphosphate kinase 4)
- NREP (neuronal regeneration related protein)
- NSDHL (NAD(P) dependent 3-beta-hydroxysteroid dehydrogenase NSDHL)
- OSBPL10 (oxysterol binding protein like 10)
- PALLD (palladin, cytoskeletal associated protein)
- PCDH7 (protocadherin 7)
- PCP4 (Purkinje cell protein 4)
- PFKFB3 (6-phosphofructo-2-kinase/fructose-2,6-biphosphatase 3)
- PGAM1 (phosphoglycerate mutase 1)
- PI3 (peptidase inhibitor 3)
- PTPRD (protein tyrosine phosphatase receptor type D)
- RARRES2 (retinoic acid receptor responder 2)
- RGS1 (regulator of G protein signaling 1)
- RHOB (ras homolog family member B)
- ROBO1 (roundabout guidance receptor 1)
- RRM2 (ribonucleotide reductase regulatory subunit M2)
- SERINC5 (serine incorporator 5)
- SERPINA1 (serpin family A member 1)
- SGK1 (serum/glucocorticoid regulated kinase 1)
- SLPI (secretory leukocyte peptidase inhibitor)
- SPRR3 (small proline rich protein 3)
- SQLE (squalene epoxidase)
- TGFBI (transforming growth factor beta induced)
- TK1 (thymidine kinase 1)
- TMEM97 (transmembrane protein 97)
- TNFAIP3 (TNF alpha induced protein 3)
- TRIM14 (tripartite motif containing 14)
